# Diammonium Glycyrrhizinate_HS-578T

Organism: Homo sapiens
Source: Harmonizome dataset Tahoe Therapeutics Tahoe 100M Perturbation Atlas
Set type: drug perturbation
Association: gene-drug perturbation associations by differential expression of gene following drug perturbation
Measurement: gene expression by RNA-seq

Diammonium Glycyrrhizinate perturbation in HS-578T cell line (Tahoe Therapeutics)

Increased expression (100):
- NDRG1 (N-myc downstream regulated 1)
- MT2A (metallothionein 2A)
- HSPA5 (heat shock protein family A (Hsp70) member 5)
- TMSB10 (thymosin beta 10)
- EEF2 (eukaryotic translation elongation factor 2)
- CXCL8 (C-X-C motif chemokine ligand 8)
- HSP90AB1 (heat shock protein 90 alpha family class B member 1)
- RPL23 (ribosomal protein L23)
- STC1 (stanniocalcin 1)
- RACK1 (receptor for activated C kinase 1)
- B2M (beta-2-microglobulin)
- CADM1 (cell adhesion molecule 1)
- RPS12 (ribosomal protein S12)
- SERPINE1 (serpin family E member 1)
- RPL11 (ribosomal protein L11)
- RPS3 (ribosomal protein S3)
- SPARC (secreted protein acidic and cysteine rich)
- RPS19 (ribosomal protein S19)
- ARRDC3 (arrestin domain containing 3)
- RPL3 (ribosomal protein L3)
- FTL (ferritin light chain)
- RPS8 (ribosomal protein S8)
- RPL7 (ribosomal protein L7)
- NPM1 (nucleophosmin 1)
- RPL37A (ribosomal protein L37a)
- LOXL2 (lysyl oxidase like 2)
- LGALS1 (galectin 1)
- EIF1 (eukaryotic translation initiation factor 1)
- YBX1 (Y-box binding protein 1)
- RPS6 (ribosomal protein S6)
- PTMA (prothymosin alpha)
- RPL18 (ribosomal protein L18)
- SOD2 (superoxide dismutase 2)
- NAMPT (nicotinamide phosphoribosyltransferase)
- MYH9 (myosin heavy chain 9)
- HIVEP2 (HIVEP zinc finger 2)
- RPL26 (ribosomal protein L26)
- CALR (calreticulin)
- VEGFA (vascular endothelial growth factor A)
- CSDE1 (cold shock domain containing E1)
- BNIP3L (BCL2 interacting protein 3 like)
- RPL12 (ribosomal protein L12)
- PPP1R15A (protein phosphatase 1 regulatory subunit 15A)
- RPL36 (ribosomal protein L36)
- DDIT4 (DNA damage inducible transcript 4)
- GOLGA4 (golgin A4)
- RPL5 (ribosomal protein L5)
- SLC39A14 (solute carrier family 39 member 14)
- RPL30 (ribosomal protein L30)
- HYOU1 (hypoxia up-regulated 1)
- PLEC (plectin)
- HLA-A (major histocompatibility complex, class I, A)
- UQCRB (ubiquinol-cytochrome c reductase binding protein)
- ESYT2 (extended synaptotagmin 2)
- PABPC1 (poly(A) binding protein cytoplasmic 1)
- TIMP1 (TIMP metallopeptidase inhibitor 1)
- PDIA6 (protein disulfide isomerase family A member 6)
- GNAI3 (G protein subunit alpha i3)
- RPL8 (ribosomal protein L8)
- RPL19 (ribosomal protein L19)
- TPI1 (triosephosphate isomerase 1)
- LDHA (lactate dehydrogenase A)
- RPS17 (ribosomal protein S17)
- SPAG9 (sperm associated antigen 9)
- RPL13A (ribosomal protein L13a)
- TNIP1 (TNFAIP3 interacting protein 1)
- FTH1 (ferritin heavy chain 1)
- KMT2E (lysine methyltransferase 2E (inactive))
- CALM1 (calmodulin 1)
- RPL17-C18orf32 (RPL17-C18orf32 readthrough)
- ADM (adrenomedullin)
- ERO1A (endoplasmic reticulum oxidoreductase 1 alpha)
- HSP90B1 (heat shock protein 90 beta family member 1)
- ICAM1 (intercellular adhesion molecule 1)
- SH3BGRL3 (SH3 domain binding glutamate rich protein like 3)
- YWHAZ (tyrosine 3-monooxygenase/tryptophan 5-monooxygenase activation protein zeta)
- DPYSL2 (dihydropyrimidinase like 2)
- CAMTA1 (calmodulin binding transcription activator 1)
- RPL37 (ribosomal protein L37)
- LAPTM4A (lysosomal protein transmembrane 4 alpha)
- UBC (ubiquitin C)
- NAP1L1 (nucleosome assembly protein 1 like 1)
- RPS14 (ribosomal protein S14)
- P4HA1 (prolyl 4-hydroxylase subunit alpha 1)
- NAV2 (neuron navigator 2)
- P4HB (prolyl 4-hydroxylase subunit beta)
- PCBP2 (poly(rC) binding protein 2)
- RPLP1 (ribosomal protein lateral stalk subunit P1)
- EEF1G (eukaryotic translation elongation factor 1 gamma)
- RPL9 (ribosomal protein L9)
- HNRNPH1 (heterogeneous nuclear ribonucleoprotein H1)
- MLF1 (myeloid leukemia factor 1)
- RLF (RLF zinc finger)
- HILPDA (hypoxia inducible lipid droplet associated)
- SMAD3 (SMAD family member 3)
- EEF1A1 (eukaryotic translation elongation factor 1 alpha 1)
- LOC112694756 (uncharaterized LOC112694756)
- NFE2L1 (NFE2 like bZIP transcription factor 1)
- RPL31 (ribosomal protein L31)
- BHLHE40 (basic helix-loop-helix family member e40)

Decreased expression (100):
- COL1A1 (collagen type I alpha 1 chain)
- TIMP3 (TIMP metallopeptidase inhibitor 3)
- COL1A2 (collagen type I alpha 2 chain)
- IGFBP3 (insulin like growth factor binding protein 3)
- PSD3 (pleckstrin and Sec7 domain containing 3)
- FN1 (fibronectin 1)
- PLOD2 (procollagen-lysine,2-oxoglutarate 5-dioxygenase 2)
- EXT1 (exostosin glycosyltransferase 1)
- CALD1 (caldesmon 1)
- DPYD (dihydropyrimidine dehydrogenase)
- DCBLD2 (discoidin, CUB and LCCL domain containing 2)
- ASPH (aspartate beta-hydroxylase)
- CDH13 (cadherin 13)
- GLIS3 (GLIS family zinc finger 3)
- ADAMTS6 (ADAM metallopeptidase with thrombospondin type 1 motif 6)
- VCAN (versican)
- LTBP1 (latent transforming growth factor beta binding protein 1)
- VCL (vinculin)
- FBN1 (fibrillin 1)
- CNTN5 (contactin 5)
- ZBTB20 (zinc finger and BTB domain containing 20)
- TRPS1 (transcriptional repressor GATA binding 1)
- TPM4 (tropomyosin 4)
- SEMA5A (semaphorin 5A)
- GBE1 (1,4-alpha-glucan branching enzyme 1)
- F3 (coagulation factor III, tissue factor)
- NAV1 (neuron navigator 1)
- PDE4D (phosphodiesterase 4D)
- NKAIN3 (sodium/potassium transporting ATPase interacting 3)
- ACTG1 (actin gamma 1)
- DST (dystonin)
- PDLIM5 (PDZ and LIM domain 5)
- WWTR1 (WW domain containing transcription regulator 1)
- OSMR (oncostatin M receptor)
- IL6ST (interleukin 6 cytokine family signal transducer)
- ITPR2 (inositol 1,4,5-trisphosphate receptor type 2)
- ZFPM2 (zinc finger protein, FOG family member 2)
- COL5A1 (collagen type V alpha 1 chain)
- CD44 (CD44 molecule (IN blood group))
- ITGA2 (integrin subunit alpha 2)
- MAP1B (microtubule associated protein 1B)
- PDE3A (phosphodiesterase 3A)
- TFPI (tissue factor pathway inhibitor)
- FOXP1 (forkhead box P1)
- MBNL1 (muscleblind like splicing regulator 1)
- FNDC3B (fibronectin type III domain containing 3B)
- ATXN1 (ataxin 1)
- GAPDH (glyceraldehyde-3-phosphate dehydrogenase)
- CUX1 (cut like homeobox 1)
- NREP (neuronal regeneration related protein)
- MAML2 (mastermind like transcriptional coactivator 2)
- PALLD (palladin, cytoskeletal associated protein)
- LAMC1 (laminin subunit gamma 1)
- RBMS3 (RNA binding motif single stranded interacting protein 3)
- SDC2 (syndecan 2)
- LPP (LIM domain containing preferred translocation partner in lipoma)
- EIF4G3 (eukaryotic translation initiation factor 4 gamma 3)
- LRRFIP1 (LRR binding FLII interacting protein 1)
- FRMD4A (FERM domain containing 4A)
- IMMP2L (inner mitochondrial membrane peptidase subunit 2)
- SLC4A7 (solute carrier family 4 member 7)
- HDAC9 (histone deacetylase 9)
- SORBS2 (sorbin and SH3 domain containing 2)
- ITPR1 (inositol 1,4,5-trisphosphate receptor type 1)
- NEK10 (NIMA related kinase 10)
- INHBA (inhibin subunit beta A)
- PRRX1 (paired related homeobox 1)
- ST3GAL1 (ST3 beta-galactoside alpha-2,3-sialyltransferase 1)
- TENM3 (teneurin transmembrane protein 3)
- PTPRG (protein tyrosine phosphatase receptor type G)
- RUNX1 (RUNX family transcription factor 1)
- NRP1 (neuropilin 1)
- EBF1 (EBF transcription factor 1)
- ADAM12 (ADAM metallopeptidase domain 12)
- TPM1 (tropomyosin 1)
- SLC24A3 (solute carrier family 24 member 3)
- PRELID2 (PRELI domain containing 2)
- STK38L (serine/threonine kinase 38 like)
- HMCN1 (hemicentin 1)
- PFKFB4 (6-phosphofructo-2-kinase/fructose-2,6-biphosphatase 4)
- ANKRD28 (ankyrin repeat domain 28)
- ZNF644 (zinc finger protein 644)
- MAGI2 (membrane associated guanylate kinase, WW and PDZ domain containing 2)
- PXDN (peroxidasin)
- RASAL2 (RAS protein activator like 2)
- NALF1 (NALCN channel auxiliary factor 1)
- PRSS23 (serine protease 23)
- UBE2E2 (ubiquitin conjugating enzyme E2 E2)
- PAPPA (pappalysin 1)
- IQCJ-SCHIP1 (IQCJ-SCHIP1 readthrough)
- SRGAP1 (SLIT-ROBO Rho GTPase activating protein 1)
- CHD9 (chromodomain helicase DNA binding protein 9)
- CPQ (carboxypeptidase Q)
- ABI3BP (ABI family member 3 binding protein)
- NAV3 (neuron navigator 3)
- PLCB1 (phospholipase C beta 1)
- MICAL2 (microtubule associated monooxygenase, calponin and LIM domain containing 2)
- COL8A1 (collagen type VIII alpha 1 chain)
- BNC2 (basonuclin zinc finger protein 2)
- LMO4 (LIM domain only 4)
